Organism: Mus musculus
Source: Enrichr library Gene Perturbations from GEO
Set type: genes differentially expressed after knockdown, knockout, mutation or overexpression of the named gene
Resource: http://www.ncbi.nlm.nih.gov/geo/

Up-regulated or higher (247):
1200015M12Rik, 2700079J08Rik, 3930401B19Rik, Actb, Actg1, Actn1, AI467606, Akr1b1, Akr1c12, Apobec3, Apoe, Arf6, Arl6ip5, Arpc3, Atp5f1e, Atp6v1d, AW112010, B230214O09Rik, B2m, Bach2, Btg1, Btg2, Btla, Calm1, Calm2,
Capza1, Capza2, Ccl5, Ccm2, Ccnd2, Ccr7, Cd2, Cd3d, Cd52, Cd53, Cd74, Cdipt, Cdk17, Chmp4b, Cnn2, Coro1a, Cox6a1, Cox7a2l, Crbn, Ctss, Cyb5a, Cyba, D17H6S56E-5, Dad1, Dapl1,
Dazap2, Dock11, Dtx3l, E430024C06RIK, Eef2, Efhd2, Eif3e, Eif3f, Exosc9, Fam3c, Fau, Fcmr, Gatm, Gimap3, Gimap4, Gimap6, Gimap8, Gm10268, Gm10269, Gm10335, Gm10709, Gm12191, Gm12508, Gm13430, Gm16409,
Gm6756, Gm8369, Gmfg, Gnai2, Gpi1, Gpr18, H2-Aa, H2-K1, H2-L, H2-Q7, H2-T22, H2-T23, H2ac23, H2bc4, Hars1, Hcst, Higd2a, Hopx, Hvcn1, Ifi209, Ifi213, Ifi27l2a, Ifi47, Ifit1bl1, Il7r,
Inpp5b, Itga6, Itgal, Itm2a, Itm2b, Kbtbd11, Kcnn4, Khdrbs1, Klf2, Klhl9, Lbr, Limd2, LOC100044627, LOC100503721, LOC100504949, Ltb, Ly6c1, Ly6d, Ly6e, Mettl23, Mff, Ms4a1, Ms4a4b, Ms4a4c, Ms4a6b,
Msn, Myh9, Ndufa3, Ndufv3, Ngdn, Nme2, Nop10, Nsa2, Nsg2, Id3, Pcbp2, Pde3b, Pdk1, Pfdn5, Pink1, Pnp, Polr1c, Polr2k, Prdx3, Ptgr3, Ptp4a2, Ptpn18, Ptprcap, Qdpr, Rabac1,
Rp9, Rpgrip1, Rpl10, Rpl11, Rpl13, Rpl14, Rpl18, Rpl18a, Rpl19, Rpl21, Rpl22l1, Rpl23a, Rpl24, Rpl27, Rpl28, Rpl3, Rpl32, Rpl34, Rpl35, Rpl35a, Rpl36al, Rpl36a, Rpl37a, Rpl37rt, Rpl38, Rpl39-ps1,
Rpl6, Rpl7, Rpl7a, Rpl8, Rpl9, Rplp0, Rplp1, Rplp2, Rps10, Rps13, Rps15, Rps15a, Rps19, Rps20, Rps21, Rps23, Rps24, Rps27a, Rps27rt, Rps29, Rps4x, Rps7, Rps8, Rps9, Rpsa,
Rtp4, Rtraf, S100a11, Saraf, Selenop, Sell, Sh3bgrl3, Shisa5, Skp1, Slc28a2, Slfn2, Smc4, Smim8, Smpdl3a, Snhg6, Snrpe, Sp3, St8sia6, Stk17b, Suclg2, Sun2, Tapbp, Tcf7, Tcra, Tgtp1,
Thy1, Tmbim6, Tmem14c, Tmem50a, Tomm20, Lcp1, Trav12n-2, Trgv3, Trim12a, Trim12c, Trim30a, Tspan13, Tuba4a, Uqcrh, Usp38, Usp39, Vamp8, Wdr82, Xist, Ywhaz, Zfp871

Down-regulated or lower (353):
Atf4, Eno1b, Slbp, Dnaja1, Mrpl18, Atp6v0c, Ccnl2, Rhd, Eif3g, Ruvbl2, Trim28, 5330406M23Rik, Cox5a, Ubc, Cd3e, Cdk4, Cdk1, Dazap1, S100a10, Ddit4, Gm16374, AI506816, Tma7, Gm2710, Snrpg,
Rrm2, Xlr4c, Actn4, Mogs, Ftl2-ps, Prpf8, Rexo2, Mdh2, Cks1b, Srsf1, Mcm7, Oaz1-ps, Ranbp1, Klf1, Fus, Scpep1, Hnrnpa0, Cfl1, Tlr1, Oaz1, Gsta4, Gnb2, Xpnpep1, Gm12481, Hmgb3,
Cd48, Atp5f1b, Snord47, Ero1a, Cct2, Ncapg2, Prtn3, Wtap, Fam117a, Lig1, Slc29a1, Ube2d3, Lgals3, Ikbke, Tmem230, Vcp, Fth1, Chaserr, Hpf1, Hspa5, Cxcr4, Cdc20, Dynll1, Birc5, Nhp2,
Hsp90b1, Hacd1, Anp32b, Gm8894, Eif4a1, Eif2s1, Tcp1, Ccnb2, Ubac1, 5830435N17Rik, Hnrnpf, Slc25a4, Magoh, Ifi204, D230044B12Rik, Itgb2, Gstp1, Ahcy, Snrpb, A430102J17Rik, Rbmxl1, Tnfaip3, Sulf2, Slc25a3, Ermap,
Morf4l2, Cldn13, A130064L14RIK, Cox5b, Snx3, Hnrnpr, Zfas1, Ppp1cc, Aqp1, Jun, Ptma, Nedd8, Atp10d, Cacybp, Gas5, Cycs, Tceal9, Atp5mc3, Ogt, Cd24a, Rbm39, Chchd10, Ankrd13a, H3f5, Adcy7,
H2az1, Ly6a, Gapdh, Atp5pf, GM19420, Ftl1, Glrx5, Timm17a, Asns, Calr, Gm6788, Plgrkt, Gm6402, Gm19313, Igkv8-30, Iglv1, Rps12-ps24, LOC100505027, Stip1, Rpl10a, Psmd12, Pnn, Gng10, Rnps1, Hmgn2-ps1,
Ppp1ca, Pbdc1, Cox6b2, Mrfap1, Fos, Gnl3, Mcm2, Ifi203, Ppp1r15a, Cap1, Fh1, C77673, Arhgap45, Mndal, Elane, Ssna1, LOC433053, C130015C19, Blvrb, Dgka, Gm10221, Mki67, C1qbp, Clk1, Hmbs,
Kpna2, Gm5643, Tbc1d10c, Erdr1x, Vim, Hax1, Srsf7, E330020D12Rik, A630023P12Rik, Mcm4, Apeh, Sirt7, Arf1, BC094435, Ahsp, Slc25a5, Klra16, Ppid, Hnrnph1, Uqcrc1, Pank4, Hspa8, Gzma, Gm19816, 5830469G19Rik,
Supt16, Wdr46, Alad, Hnrnpa3, Amd1, Pebp1, Cct7, Mtm1, Stard10, Odc1, Hmgb1, Eif5a, Snrpd1, Rpl17-ps10, Igkv6-23, BC023969, Atp5f1a, S100a4, Ifitm2, Ivns1abp, Ywhae, Dnajb1, Erh, U2af1, C230085N15Rik,
Ikzf2, Iglc3, Igh-VJ558, Srsf2, Hsp90ab1, Gstm5, Hsph1, Txn1, Smc5, Hspd1, Mthfd1, Snrpa1, Snhg1, Ctsg, Mpo, Ezh2, Dnajc7, Snrpd2, A130071D04Rik, Impdh2, Eif1, Hmgn1, Ca2, Ube2c, Hspe1,
Ciao2a, Hsp90aa1, Trgv1, Atp5me, Hnrnpll, Arid1a, Cst3, Rps27l, Rps17, Psmd6, Ctla2a, LOC100047604, Gramd1a, Tipin, Dynlt1a, Nop56, H3f3b, Lyar, Hnrnpa1, Ybx3, Ppm1g, H3f3a, Srm, Hnrnpa2b1, Ca1,
Ran, Hnrnpdl, Rps12, Hebp1, Eif4a2, Ddx39a, Sgk1, Ddx5, Ccnl1, Nxf1, Tfdp1, Cdc6, Zfp36, Eif3d, Zfp979, S100a8, GM6453, Sfr1, Cyc1, Txnip, GM20120, Pfn1, Ifitm1, Ssrp1, Ywhaq,
Metap2, Srsf5, Ddx39b, Jchain, Ccnb1ip1, Vdac2, Cox4i1, Hemgn, Rsrp1, Nfkbiz, Gm4076, Mcm5, Slc44a2, Ctse, Mcm6, Pabpc4, Phb2, Bsg, Rpl17, Anapc5, Dusp1, Dut, Igkc, Hba-a2, Rnf7,
Acsl5, Rhag, Lgals9, Hnrnpc, Psmc2, Gpx1, Pcna, Hbb-b1, Ndufb9, Cct6a, Rsl1d1, Tmem87a, Gtf2a2, Nsun2, Prim1, Phf10, Cks2, Prdx2, Pdcd5, Stmn1, Srsf6, 1110038B12Rik, Nutf2, Dek, Rabggtb,
Rps14, Neat1, Pacsin2

Set: Uqcr10 OE mouse GSE46600 sample 240
Study: GSE46600
